Organism: Homo sapiens
Source: Harmonizome dataset Tahoe Therapeutics Tahoe 100M Perturbation Atlas
Set type: drug perturbation
Association: gene-drug perturbation associations by differential expression of gene following drug perturbation
Measurement: gene expression by RNA-seq

Increased expression (100):
HSP90B1, NDRG1, DSCAM, NEBL, MAGI2, NFAT5, P4HB, KANSL1, ERRFI1, ANXA2, MBD5, NIPBL, KYNU, PRKG1, NF1, ANKRD17, MARCHF7, TXNIP, LOC102724023, HSP90AA1, NPEPPS, ENO1, MGAT5, B4GALT5, SQSTM1,
CEP350, KDM2A, CUL3, IGF2BP3, MYOF, ERC2, VCL, ANXA1, AKAP9, PTK2, ATXN1, ZC3HAV1, MAPK6, USP53, HNRNPA2B1, NSMCE2, SEC24D, DSG2, HMGA2, P4HA1, PMEPA1, FGD6, XRN1, TCF7L2, DTNA,
SYNGAP1, PHF21A, SP100, NCOR1, EXOC4, AFF4, FAT1, STAT1, BTBD9, GPBP1, SOS1, ARB2A, EP300, MYCBP2, RNF213, LOC112694756, BTG1, DDX17, MON2, SRPK2, BZW1, RSAD2, AUTS2, KIF1B, RPL5,
ARID4B, YAP1, EPS8, SREK1, PERP, WWC1, DYRK1A, ANO6, TNFRSF10B, EFNA5, PPP1R15A, RUFY1, STEAP4, MDGA2, PLCB1, GLG1, ASH1L, SIK3, PLS3, FLNB, PDLIM5, ZNF638, CDK12, CTNND1, PTGES2

Decreased expression (100):
CEMIP, TRIO, PDE4D, SHB, TPT1, EGFR, NAMPT, RUNX1, ATP2C2, CD44, RNF145, ADGRB3, BRWD1, SAMD4A, TXNRD1, PLAUR, GLS2, PTPRM, FBXO11, BDP1, SYNE2, TPM4, SLC5A3, MAST4, LIMCH1,
ZNF395, HOMER1, RPS6, HIPK2, ARIH1, STC1, RSRC2, TIMP2, LSAMP, TUFT1, AGFG1, CLINT1, MACF1, MXD1, ESYT2, CA12, MMAB, PABPC1, TANC2, SOD2, KIF13B, SEMA3C, ABI3BP, RABGAP1L, ATOSA,
PDPK1, FRMD5, VIM, AK1, CHD1, KDM4C, KLF7, BNIP3L, USP3, ABCG1, AGAP1, LUC7L3, DHRSX, ANTXR2, MYO1E, RBM47, CALU, SRP54, EIF3H, ITGB1, SLC24A3, VMP1, SLC25A37, ARHGAP32, ENO2,
SPAG9, NPM1, S100A10, PCBP2, FTH1, NEK7, THOC2, PIBF1, TRPM7, BAZ2B, RNF24, OSBP, CMIP, INTS6, MYO10, CCDC88A, SERPINE1, MAP3K20, MAN2A1, NEDD4L, VEGFA, KTN1, SBF2, TMOD3, IFIT3

Gene set: Omeprazole_NCI-H2122
Omeprazole perturbation in NCI-H2122 cell line (Tahoe Therapeutics)
